Organism: Homo sapiens
Source: Harmonizome dataset Tahoe Therapeutics Tahoe 100M Perturbation Atlas
Set type: drug perturbation
Association: gene-drug perturbation associations by differential expression of gene following drug perturbation
Measurement: gene expression by RNA-seq

Increased expression (100):
- PHF3 (PHD finger protein 3)
- INTS6 (integrator complex subunit 6)
- LMO7 (LIM domain 7)
- PLSCR2 (phospholipid scramblase 2)
- DNAJC15 (DnaJ heat shock protein family (Hsp40) member C15)
- CYP3A5 (cytochrome P450 family 3 subfamily A member 5)
- ANXA2 (annexin A2)
- N4BP2L2 (NEDD4 binding protein 2 like 2)
- STS (steroid sulfatase)
- TSC22D1 (TSC22 domain family member 1)
- IGFBP3 (insulin like growth factor binding protein 3)
- ZSWIM6 (zinc finger SWIM-type containing 6)
- MCL1 (MCL1 apoptosis regulator, BCL2 family member)
- ERN1 (endoplasmic reticulum to nucleus signaling 1)
- SPTBN1 (spectrin beta, non-erythrocytic 1)
- HIVEP2 (HIVEP zinc finger 2)
- IMMP2L (inner mitochondrial membrane peptidase subunit 2)
- POU2F2 (POU class 2 homeobox 2)
- SLC2A1 (solute carrier family 2 member 1)
- MLPH (melanophilin)
- STK24 (serine/threonine kinase 24)
- PPP1R15A (protein phosphatase 1 regulatory subunit 15A)
- SHB (SH2 domain containing adaptor protein B)
- TRIO (trio Rho guanine nucleotide exchange factor)
- BICRAL (BICRA like chromatin remodeling complex associated protein)
- EEF2 (eukaryotic translation elongation factor 2)
- EZR (ezrin)
- GOSR2 (golgi SNAP receptor complex member 2)
- VEGFA (vascular endothelial growth factor A)
- AGAP1 (ArfGAP with GTPase domain, ankyrin repeat and PH domain 1)
- SETX (senataxin)
- CHST15 (carbohydrate sulfotransferase 15)
- SMAD3 (SMAD family member 3)
- NCEH1 (neutral cholesterol ester hydrolase 1)
- ARIH1 (ariadne RBR E3 ubiquitin protein ligase 1)
- FTH1 (ferritin heavy chain 1)
- MCTP1 (multiple C2 and transmembrane domain containing 1)
- HNRNPC (heterogeneous nuclear ribonucleoprotein C)
- SPTAN1 (spectrin alpha, non-erythrocytic 1)
- CDHR2 (cadherin related family member 2)
- EGFR (epidermal growth factor receptor)
- TMC5 (transmembrane channel like 5)
- DNAJC3 (DnaJ heat shock protein family (Hsp40) member C3)
- SAMD12 (sterile alpha motif domain containing 12)
- RAD51B (RAD51 paralog B)
- GULP1 (GULP PTB domain containing engulfment adaptor 1)
- MYO10 (myosin X)
- NABP1 (nucleic acid binding protein 1)
- EIF3A (eukaryotic translation initiation factor 3 subunit A)
- IGF1R (insulin like growth factor 1 receptor)
- PSPC1 (paraspeckle component 1)
- SRRM2 (serine/arginine repetitive matrix 2)
- MAP3K5 (mitogen-activated protein kinase kinase kinase 5)
- ZHX2 (zinc fingers and homeoboxes 2)
- VMP1 (vacuole membrane protein 1)
- MYH9 (myosin heavy chain 9)
- SEPTIN9 (septin 9)
- COG3 (component of oligomeric golgi complex 3)
- HCN1 (hyperpolarization activated cyclic nucleotide gated potassium channel 1)
- NUP98 (nucleoporin 98 and 96 precursor)
- KDM4C (lysine demethylase 4C)
- TNRC18 (trinucleotide repeat containing 18)
- UBAP2 (ubiquitin associated protein 2)
- TNS4 (tensin 4)
- ITGA3 (integrin subunit alpha 3)
- ACTN1 (actinin alpha 1)
- KIF16B (kinesin family member 16B)
- CEMIP2 (cell migration inducing hyaluronidase 2)
- TUFT1 (tuftelin 1)
- TMEM65 (transmembrane protein 65)
- DOCK1 (dedicator of cytokinesis 1)
- TSPYL2 (TSPY like 2)
- MYO5B (myosin VB)
- MYO1E (myosin IE)
- TBC1D15 (TBC1 domain family member 15)
- EXOC4 (exocyst complex component 4)
- LARP4B (La ribonucleoprotein 4B)
- CFAP44 (cilia and flagella associated protein 44)
- SF3B1 (splicing factor 3b subunit 1)
- BRD9 (bromodomain containing 9)
- N4BP2L1 (NEDD4 binding protein 2 like 1)
- SZT2 (SZT2 subunit of KICSTOR complex)
- SYNE2 (spectrin repeat containing nuclear envelope protein 2)
- DPP4 (dipeptidyl peptidase 4)
- GOLGA3 (golgin A3)
- GALK2 (galactokinase 2)
- SERINC5 (serine incorporator 5)
- ANKMY1 (ankyrin repeat and MYND domain containing 1)
- ARHGEF10L (Rho guanine nucleotide exchange factor 10 like)
- EPHA2 (EPH receptor A2)
- JAK1 (Janus kinase 1)
- SDCBP (syndecan binding protein)
- KIAA1671 (KIAA1671)
- GON4L (gon-4 like)
- KDM6A (lysine demethylase 6A)
- KAZN (kazrin, periplakin interacting protein)
- RHPN2 (rhophilin Rho GTPase binding protein 2)
- OTUD5 (OTU deubiquitinase 5)
- WWOX (WW domain containing oxidoreductase)
- PDZD8 (PDZ domain containing 8)

Decreased expression (100):
B2M, TPT1, HSP90B1, GAPDH, HSPA5, HLA-B, PTMA, LCN2, H1-0, IFI6, TMSB10, ATP1B1, RHOBTB3, MACC1, IFI27, ZMYND8, C6orf132, BTBD9, MT2A, UBC, PDIA3, XAF1, RNF149, TXNIP, RPL35A,
PERP, PARP14, S100A6, PTBP3, SCD, RUNX1, HLA-C, LYZ, RPS6, ZKSCAN1, KLF6, LOC102724023, FTL, P4HA1, SLC38A1, LOC112694756, WSB1, MKI67, ZFP36L1, RPL23, TOP2A, SPATS2L, RPS24, ARL6IP1, NDRG1,
RPL12, RPS8, AP3B1, UBR2, RPS19, PABPC1, NT5C3A, KRT19, ARHGAP5, B4GALT5, NPEPPS, EPSTI1, ARID4B, ABLIM1, NUCKS1, CANX, H3-3B, EPCAM, ERO1A, PTGR1, ENO1, APOL1, RRBP1, CALR, RPL34,
ASPH, EIF1, GNAS, RPL19, RPLP1, GCC2, DIAPH3, IFITM3, AHNAK, TMPRSS4, RPL7L1, TPI1, PRKCA, MAN1A1, LDHA, DSTN, MBNL2, WDR45B, PDIA4, NCKAP5, S100A10, PARP4, ACBD3, CDC42BPA, VDAC1

Set: Rapamycin_COLO 205
Rapamycin perturbation in COLO 205 cell line (Tahoe Therapeutics)
